# Remodeling Inactivates Neural Coding GSE83253 1

Organism: Mus musculus
Source: Enrichr library RNAseq Automatic GEO Signatures Mouse
Set type: genes differentially expressed between conditions of a GEO RNA-seq study

Up-regulated or higher (250):
Dnajb5 Syne4 Elavl2 Mchr1 Doc2a Dlk2 Ncan Uchl1 Enho Calb2 P4ha2 Zfta Hmcn2 Necab1 Eml3 Tram1l1 Obscn Unc13d Trank1 Trim66 Pnma8a Btnl7-ps Gnb3 Nap1l5 Clic1
Pwwp2b Rtp1 Ripk4 Helz2 Mxra7 Neurl1b Lrtm2 Cpne9 Gng4 Impdh1 Akap5 Scarb1 Tekt2 Cib2 Epha10 Fam163b Plxdc2 Tmem176a Prss41 Adnp2 Plcd3 Parva Gpd2 2900026A02Rik Mcam
Vwa7 Sipa1l2 Tub L1cam Sstr2 Ebf4 Zfp92 Lrrc3 Ephb3 Gm12669 Esyt3 Rassf4 Vat1l Nppb Rin1 Kcnip2 Pde1b Msn Usp11 Hrk Sytl2 Stmn4 Lzts3 Scn11a Timp3
Trim55 Etnk2 Cgn Rnd1 Oprl1 Ppm1e Nhlh1 Scx Rnf39 Smpd2 Jag2 Ndn Ush1g Clcf1 Camkk1 Gpc2 Nr1h3 Cnr1 Mcm6 Sms Nhsl3 Mical1 Col12a1 Plekhg3 Synj2
Cox6b2 Syde1 Suv39h1 Hspb8 Prr35 Ly6h Rasa4 Cdc25b Rhof Khdrbs3 Stx1a Pnma3 Oplah Tgfb1i1 Vwa5b2 Jakmip1 D430019H16Rik Fxyd6 Myh14 Hydin Mthfr As3mt Stard9 Mapkapk3 Nup62
Cda Grb7 Abcc12 Eya2 Nt5dc2 Casp3 Iglon5 Ryr3 Tmsb10 Sytl1 Gprasp2 Nlrc3 Tnfrsf12a Sqstm1 1700048O20Rik Chd5 Vipr1 Zfpm1 Mgat5b Chd3 Sstr3 Tmem158 Lsp1 Kcnq4 Chac1
Tmem176b Syndig1l Septin6 Itga9 Zcchc12 Arc Prokr2 Ddr2 Pja1 Card10 Ehd3 Arhgef40 Tmem91 Kcnb1 Qsox1 Radil Meis3 Pcdhgb7 Shc2 Ier5 Gprasp1 Duox2 Galntl6 Mgl2 Col9a1
Pde4a Lrfn1 Sh3bgr Rorc Kcnj5 Slc6a7 Armcx4 Adcy8 Tceal6 Smoc1 Arhgef2 Ptgfrn Mpp7 Insm1 Calca Hpca Plxnd1 Aldh18a1 Klc3 Casq1 Dchs1 Syn3 Marcksl1 Tunar Synpo
Nckap5l Fnbp1l Sfrp4 Hyal1 Tspear Csmd2 Ptpn3 Onecut2 Lhfpl2 Ttc3 Dzank1 Slc5a5 Slc16a6 Cpne6 Fbxo7 Zwint Rbm20 Atf5 Snhg11 Scn3b Elf3 Itpr3 Dpf1 Prodh Mslnl
Slc44a5 Slc16a5 Gprin3 Lama5 Sergef Rgs17 Tnnc2 Camk1d Mapk12 Stat6 Cntfr Hspg2 Sema3g Rgs11 Sema3f Camkv Pcbp3 Wnt9a Nppc Rwdd3 Tcap Plcxd1 Nat3 Acta1 Resp18

Down-regulated or lower (250):
Sptssb Pld5 Prag1 Camkk2 Clpb Mapk7 Ccndbp1 Ppox Tmem108 Spon1 Cnot6 Rbck1 Ppm1d Maf Galnt17 Lrrc3b Rnf123 Trp53i11 Ficd Tmem132a Hcfc1r1 Prpf38b Fbxl22 Nxph3 Porcn
Cdk2ap1 Peak1 Xk Saal1 Mmp17 Epn3 Epb41l4b Fads3 Zdhhc14 Arhgef3 Iqcc Cep95 Twsg1 Slitrk4 Nup205 Erich3 Fbxw11 Atp2b4 Gle1 Mpp4 Ybx3 Epha3 Fam135b Syt4 Pik3r3
Med13l Slitrk1 Rnft1 Il20rb Ano3 Rnft2 Pkia Rims4 Lancl3 Wipf3 Galnt13 Tmem163 Kif26b Foxo1 Zfp341 Nfya Gpr27 Gcnt1 Cnot8 Mndal Ap3m2 Hpcal1 Tead4 Dsc2 Zfp219
Nsmaf Chil5 Rnf112 Crtam Srgap2 Fat1 Daam2 Pitpnc1 Tenm2 Patj Neto2 Sowaha Trmt6 Bckdk Boc Ntn4 St3gal2 4833439L19Rik Golm1 Acvr1c Cdh8 Cxxc1 Cdk19 Shank3 Susd6
Sestd1 Frrs1l Bcl2l15 Chd4 Chst7 Tafa5 Fastk Fzd7 Mtrr Sez6l2 Pcsk2 Rapgef4 B230217C12Rik D630045J12Rik Arhgef7 Metap1d Svep1 Exph5 Scn2a Adra2c Lrrn2 Kcnip4 Sgpl1 Ssx2ip Eif4e3
Galnt9 Mindy1 Mus81 Pnpla6 Mrgprf Dcdc2b Ubtf Rps6ka1 Crtc1 Btbd3 Chn2 Ca9 Klhl23 Pgap3 Smg1 Tgm5 Diaph2 Armh4 Med15 Ccdc9 Usp3 B3gat2 Stat2 Tbata Cbln3
Dym Als2 Herc3 Cnpy1 Ttc39b Pcdhga6 Myo5c Ipcef1 Dpp10 Reps2 Notch2 Setbp1 Samhd1 Wrap73 Ets2 Tmem109 Specc1 Cacnb4 Pygo1 Foxp1 Tada2a Parm1 Robo1 Rbfox1 Tubb4a
Nalcn Clstn2 Lrba Trp73 Sybu Syt9 Tgfb3 Pxn Tmem62 Tbc1d25 Celf1 Smim15 Cdk5rap2 Cln5 Ubl7 Pip5k1b Ifi203 Arid3a Ppargc1b Spock1 Zic2 Sprn En2 Ppfia1 Cdyl2
Unc13c Pdgfa Pcbp4 Cgnl1 Ogfrl1 Ptpn22 Echdc2 Vipr2 Elavl4 Ca11 Prr16 Klf13 Phyhip Mtcl1 2310061I04Rik Jph4 Dusp4 Thap7 Mtus2 Dlgap1 Fry Mgst3 Recql4 Ankrd34a Tmem132c
Ajm1 Kcnj9 Slc39a3 Ccdc74a Tshz1 Fem1c Prkag1 Nrp2 Dact1 Csmd3 Ddb2 Slc29a4 Stk10 Fbxo45 Ramp3 Ccdc28b Mctp1 Ndst3 Col27a1 Mpzl3 Wscd2 Dennd11 Tprg1l Cdkl5 Rnf182

Study: GSE83253
